# 18β-Glycyrrhetinic acid_HCT15

Organism: Homo sapiens
Source: Harmonizome dataset Tahoe Therapeutics Tahoe 100M Perturbation Atlas
Set type: drug perturbation
Association: gene-drug perturbation associations by differential expression of gene following drug perturbation
Measurement: gene expression by RNA-seq

18β-Glycyrrhetinic acid perturbation in HCT15 cell line (Tahoe Therapeutics)

Increased expression (100):
- GAPDH (glyceraldehyde-3-phosphate dehydrogenase)
- LDHA (lactate dehydrogenase A)
- MT2A (metallothionein 2A)
- PCBP2 (poly(rC) binding protein 2)
- FTL (ferritin light chain)
- EIF1 (eukaryotic translation initiation factor 1)
- SON (SON DNA and RNA binding protein)
- RAB7A (RAB7A, member RAS oncogene family)
- NUCKS1 (nuclear casein kinase and cyclin dependent kinase substrate 1)
- RPL9 (ribosomal protein L9)
- APLP2 (amyloid beta precursor like protein 2)
- POTEF (POTE ankyrin domain family member F)
- B2M (beta-2-microglobulin)
- SLC7A11 (solute carrier family 7 member 11)
- DSCAM (DS cell adhesion molecule)
- TUBA1B (tubulin alpha 1b)
- EIF4G2 (eukaryotic translation initiation factor 4 gamma 2)
- HSP90AA1 (heat shock protein 90 alpha family class A member 1)
- EXOC6B (exocyst complex component 6B)
- HIVEP2 (HIVEP zinc finger 2)
- TMF1 (TATA element modulatory factor 1)
- KDELR1 (KDEL endoplasmic reticulum protein retention receptor 1)
- CALM1 (calmodulin 1)
- ACBD3 (acyl-CoA binding domain containing 3)
- EIF5 (eukaryotic translation initiation factor 5)
- VIM (vimentin)
- EZR (ezrin)
- P4HB (prolyl 4-hydroxylase subunit beta)
- RIOK3 (RIO kinase 3)
- BTBD10 (BTB domain containing 10)
- CYP51A1 (cytochrome P450 family 51 subfamily A member 1)
- HNRNPC (heterogeneous nuclear ribonucleoprotein C)
- LUC7L3 (LUC7 like 3 pre-mRNA splicing factor)
- MYO6 (myosin VI)
- PIK3C2A (phosphatidylinositol-4-phosphate 3-kinase catalytic subunit type 2 alpha)
- TMBIM6 (transmembrane BAX inhibitor motif containing 6)
- LIMA1 (LIM domain and actin binding 1)
- ITGA2 (integrin subunit alpha 2)
- PLP2 (proteolipid protein 2)
- CTNNB1 (catenin beta 1)
- NUP58 (nucleoporin 58)
- ZSWIM6 (zinc finger SWIM-type containing 6)
- SLC7A1 (solute carrier family 7 member 1)
- GSK3B (glycogen synthase kinase 3 beta)
- RPL21 (ribosomal protein L21)
- ENO2 (enolase 2)
- HMGA1 (high mobility group AT-hook 1)
- BIRC3 (baculoviral IAP repeat containing 3)
- SFPQ (splicing factor proline and glutamine rich)
- ATP5F1B (ATP synthase F1 subunit beta)
- BRD4 (bromodomain containing 4)
- SPRED1 (sprouty related EVH1 domain containing 1)
- NKTR (natural killer cell triggering receptor)
- KTN1 (kinectin 1)
- EIF2S2 (eukaryotic translation initiation factor 2 subunit beta)
- KLF10 (KLF transcription factor 10)
- RBM26 (RNA binding motif protein 26)
- YBX3 (Y-box binding protein 3)
- NOTCH2 (notch receptor 2)
- TXNIP (thioredoxin interacting protein)
- BRD2 (bromodomain containing 2)
- TAF7 (TATA-box binding protein associated factor 7)
- AQR (aquarius intron-binding spliceosomal factor)
- UBXN4 (UBX domain protein 4)
- SSRP1 (structure specific recognition protein 1)
- WASHC4 (WASH complex subunit 4)
- NPM1 (nucleophosmin 1)
- SRP9 (signal recognition particle 9)
- CCNL1 (cyclin L1)
- RB1CC1 (RB1 inducible coiled-coil 1)
- PUM1 (pumilio RNA binding family member 1)
- CENPF (centromere protein F)
- FOSB (FosB proto-oncogene, AP-1 transcription factor subunit)
- RSF1 (remodeling and spacing factor 1)
- MYO10 (myosin X)
- DDIT4 (DNA damage inducible transcript 4)
- SERINC1 (serine incorporator 1)
- ITGB1 (integrin subunit beta 1)
- SKAP2 (src kinase associated phosphoprotein 2)
- RSRC2 (arginine and serine rich coiled-coil 2)
- RPL30 (ribosomal protein L30)
- AKAP12 (A-kinase anchoring protein 12)
- FXR1 (FMR1 autosomal homolog 1)
- PDIA3 (protein disulfide isomerase family A member 3)
- EEF2 (eukaryotic translation elongation factor 2)
- LMAN1 (lectin, mannose binding 1)
- SMC3 (structural maintenance of chromosomes 3)
- PDE4D (phosphodiesterase 4D)
- ENO1 (enolase 1)
- GPX4 (glutathione peroxidase 4)
- ARRDC4 (arrestin domain containing 4)
- TJP1 (tight junction protein 1)
- RBM27 (RNA binding motif protein 27)
- ATP13A3 (ATPase 13A3)
- IARS1 (isoleucyl-tRNA synthetase 1)
- MAP1LC3B (microtubule associated protein 1 light chain 3 beta)
- CPEB4 (cytoplasmic polyadenylation element binding protein 4)
- CDC42 (cell division cycle 42)
- CD47 (CD47 molecule)
- PRSS8 (serine protease 8)

Decreased expression (100):
AHNAK, PTMA, FAT1, HSPA5, ERRFI1, RAD51B, RPL35A, NDRG1, PATJ, TBC1D22A, RPL34, MSI2, HSP90B1, HNRNPU, GNB1, TPM4, RPLP1, KDM4C, AGAP1, SERINC5, CANX, RPS6, FHIT, ASH1L, MGAT5,
CTBP2, SQSTM1, ERC1, PFKFB3, AP3B1, HNRNPA2B1, MYH9, RPS8, GNPDA1, CUX1, FAF1, DLG1, LCORL, TNKS, FDPS, ZNRF3, HMGB1, HOOK2, MKI67, UGDH, RPL38, TCF12, LRBA, EHBP1, FNDC3B,
RPL7A, SCMH1, SNX14, PARP4, RAB1A, DNM2, ZFHX3, DYM, IMMP2L, SERPINB1, HSPD1, NPEPPS, ANKRD10, RERE, PRRC2B, DCBLD2, ZCCHC7, RNF213, SBF2, TAS2R14, FBL, ZNF33A, TAX1BP1, APBB2, ZNF609,
KRT8, FOXK2, CTNND1, SCFD2, APP, NUP214, FHIP1A, USP34, COPB1, NSD2, CADPS, CAP1, MCL1, ISG15, DIAPH2, KDM4B, SMARCA4, PLEC, UBR2, LRRC23, RNF216, RPS10, SEC31A, SETD5, SH3BP4
